Screen: Cell-essential genes in HEC-1-B
Species: Homo sapiens
Database: BioGRID ORCS
Description: To identify gene hits at an FDR < 0.05, ORCS estimated FDRs for the CERES Avana dataset using customized gold-standard positive and negative sets of genes. The custom positive set included genes essential in at least 90% of cell lines in both the CERES Avana dataset (PMID:29083409) and the 10 lines included in Bertomeu et al. (PMID:29038160). The custom negative set included genes essential in zero cell lines from one of the two datasets and in <=10% of the other dataset.
Cells: HEC-1-B (Uterine Adenocarcinoma Cell Line)
Setup: Timecourse, 21 Days
Phenotype: cell proliferation
Library: Avana (CRISPRn, knockout, Cas9)
Format: Pool, negative selection
Genes scored: 17670
Analysis: CERES
Hit criterion: Score.2 (FDR) < 0.05
Study: Meyers RM (2017), PMID 29083409

Hits (1664):
RAN, SARS1, H3C15, RPL37, PSMD7, YRDC, EEF2, BUB3, PSMB3, CDC45, SNRNP200, SS18L2, FARSB, RRM1, CCT3, SF3A1, FAU, PSMA3, PSMD14, SNRPD1, EIF2S1, POLR2L, PSMA6, CDC123, KPNB1,
PSMB5, PLK1, PSMB6, RNPC3, SPC24, DONSON, SNRPB, RRM2, KIF11, CHEK1, RPL23, PCNA, SNRPF, MED30, THAP1, KIF18A, COPB1, SMU1, RNGTT, DPAGT1, RPL9, UBL5, ATP6V0C, CDC23, TXNL4A,
LSM2, YARS1, RPS13, SYS1, VCP, BUD31, ATP6V1F, SNRPA1, ETF1, CDCA8, PAFAH1B1, VPS25, TBC1D3C, PRPF19, PUF60, PSMA1, ATP6V1B2, ZMAT2, SF1, ANKLE2, SF3B5, SRSF2, CDC16, BRF2, HNRNPK,
RPS20, CCND1, PRPF8, RPL12, POLR3A, PFDN2, RPS11, CDC27, WBP11, CDC20, WDR82, AARS1, CHERP, INTS3, DBR1, DTYMK, PHF5A, PRELID1, RPL4, TRAPPC11, GINS2, PPWD1, PSMB4, RUVBL1, NEDD1,
FBL, GINS1, POLR1C, NARS1, RBM25, COPS6, CDK7, RPS28, DYNLRB1, YJU2, PPP1R10, DDB1, CDC5L, CKAP5, CIAO3, POLR2J, SLC39A7, UTP4, SNRPE, SFPQ, RFC2, SPCS3, CHAF1B, DDX49, RPS29,
DUT, PDRG1, WEE1, SNAPC1, ESPL1, SNW1, PSMA5, ANAPC4, NUDT21, RPS9, POLR3H, SDE2, XAB2, TARS1, DHDDS, DNAJC17, PSMD6, PSMA7, ZPR1, CDK1, GSPT1, RPLP2, GEMIN5, SUPT6H, EIF2B3,
RPA1, NIP7, RABGGTA, OSGEP, MTBP, PSMD4, INTS11, ARIH1, RPL10A, CAPZB, ATP6V0B, ATP6V1A, COPA, RUVBL2, POLR2E, SF3B1, SNRPD2, NCAPG, ABCF1, SF3B4, LRR1, HAUS1, LTO1, ANAPC11, NUP93,
POLR3K, SRSF7, CENPW, CHMP6, SCFD1, QARS1, SF3A2, SSU72, CCT4, LUC7L3, SBNO1, RBM39, RPP21, NDC80, KANSL3, RPS16, TUT1, CARS1, PRPF31, EIF4A3, SNU13, ALG2, COPB2, CPSF4, EFTUD2,
POLR2I, XRCC6, PSMD3, RPL11, WDR43, EIF3G, UBIAD1, PSMA4, TIMELESS, PELO, HINFP, PSMA2, RPS19, ATP6V1G1, RSL24D1, DHX37, ZNHIT2, FOXD4, COPS5, HSPA5, ELL, DAD1, TCP1, TAF1C, ORC6,
XRN2, TRAPPC1, MED8, POLE2, RPS15A, TRAPPC4, MIS18A, MED11, HNRNPC, MCM7, PSMD13, POLE, HSPE1, EIF3E, POLR2C, MASTL, NACA, PRPF38A, RPS6, EIF3A, USP5, RPL27, TBC1D3H, TUBGCP2, EIF3B,
SNRPG, XPO1, CRCP, RIC1, PRPF38B, PCF11, TRAPPC8, NUP85, PHB2, CDC7, POLR2A, ARL2, RPL8, PSMC3, PPP1R11, YKT6, NSF, DHX15, UBE2M, POP5, LSM8, SRSF3, CLP1, POLR2B, NCBP2,
SAP18, KARS1, CNIH4, MYC, ALG11, GTF2A2, CDK9, CPSF1, CENPK, UTP15, NUF2, NOP58, BUB1B, TRAPPC3, RPL7A, CTCF, SAP30BP, LSM7, HNRNPH1, RPLP0, RPS3A, IMP3, AURKB, PRPF6, SNAPC5,
BIRC5, ERH, POLR2D, PRC1, BAP1, TAF6, SBDS, DHX8, TRMT112, DDX41, TPX2, ATP1A1, THOC7, ECD, GTPBP4, ACTR2, NUS1, MIS18BP1, MVK, RRP12, HAUS5, MED26, RBM8A, GPN1, DTL,
CNOT3, HSPA9, RPL18, RBM22, MAK16, TUBB, EIF5, SRSF1, RAD21, AIRIM, SRP14, GGPS1, DYNC1I2, SF3B2, POLR1A, PCBP2, POLR1H, RACK1, NOL10, NFS1, CACTIN, H2BC11, ANAPC2, MED6, CDT1,
DDX56, PMPCB, CHMP2A, SNRNP27, RPL24, NUTF2, RPL17, NFYC, WDR74, IK, PWP2, SMC2, RFC3, UBTF, ST20-MTHFS, EIF3CL, RPS3, COPS3, RPS27A, SAE1, PRMT5, ELOB, MAT2A, SUPT5H, NEDD8,
VARS1, RPAP1, SEH1L, SNRNP25, PSMD1, GUK1, U2AF2, SF3B3, SRP54, BANF1, KCTD10, RPAIN, EIF2B2, MTREX, DYNC1H1, SF3A3, THOC1, COPE, PRMT1, DDX10, PPIL4, EIF3I, CRNKL1, GARS1, PPP2R1A,
UFD1, DDX47, METTL16, TTC27, GPN2, GRPEL1, PABPN1, SSRP1, NUP43, BRD4, NELFB, RPS12, BCL2L1, CWC22, KRI1, ILF2, POLD3, RPS24, PCBP1, BYSL, NUP133, MED1, ZNF207, CLNS1A, NIFK,
RPL3, SRP72, MCM2, ACTL6A, PHB1, WDR5, DMAP1, NAPA, SNAPC2, TOMM22, NPLOC4, CHAF1A, SART1, LYRM4, UTP3, TMEM258, PSMC6, FCF1, RPL18A, GPN3, POLR3B, TXN, U2AF1, HYOU1, SRCAP,
CCT2, PSMD11, RPS17, TICRR, INCENP, TSR1, EIF1AD, PAM16, EIF3D, WDR7, SPC25, WDR18, SLU7, RACGAP1, TBCB, ATP2A2, FERMT2, RAE1, MARS1, WDR1, KIF23, TAF8, CENPN, SEC61A1, PMPCA,
SPOUT1, PFDN6, SNRPC, RPL37A, TAF5, FBXO5, BRD2, SMG1, PDCD11, TINF2, MCM6, ARCN1, NCBP1, ISCU, PAXBP1, NRDE2, WARS1, ATP6V1E1, WDR75, UPF1, PRPF3, CPSF2, UBA2, SRBD1, INTS9,
TBCC, AURKA, ILF3, UBE2L3, RPL27A, SNAPC4, RPL31, CCNA2, AFG2B, UBC, PSMC5, DARS1, RBBP6, RABGGTB, BMS1, POTEG, CSE1L, SYMPK, MCM3, TIMM10, PRIM1, DCTN5, PMF1, COPS4, MED22,
ISY1, AFG3L2, RSL1D1, POLR1B, RPA3, PPP1R12A, LONP1, IMP4, ROMO1, NMT1, GCN1, ATF4, DNM2, PELP1, VHL, VMA22, ZNG1B, SENP6, USP36, MED17, TNPO3, SMG5, NUP205, EXOSC4, ABCE1,
EWSR1, AQR, RPA2, VIRMA, RNPS1, ACIN1, MDN1, CFAP298, HMGCS1, HDAC3, PPP1R8, TRRAP, KRR1, PSMC2, TOMM40, MCM5, GTF2B, RPLP1, RANGAP1, WDR77, ALG14, PSMB2, GTF2A1, ELP5, MMS22L,
PKMYT1, BUD23, RGPD6, PC, GPS1, NOP16, RPL36, RPS25, RFT1, RPN2, BUB1, PSMG4, IARS1, MTOR, STX5, SASS6, TRIAP1, PRPF4, GINS4, WDR70, TRAPPC5, SETDB1, KAT8, RPS18, NAA15,
RCC1, CIAO1, TIMM13, RPL35, RBM17, SURF6, INTS4, COG3, ESS2, CSNK2B, RPL23A, INTS5, THOC5, RPS2, CDC37, HAMP, ZNF559, RPL38, RPL19, BRF1, RPS14, EIF6, RPL7, OIP5, SMARCB1,
HARS1, UTP20, H3C13, RPS8, YJU2B, SMC3, TSPYL5, CCNH, INTS1, NXF1, VPS51, RPN1, EIF3M, ZMAT5, SON, FAM25G, RPL14, PRPF40A, ARMC7, RPP30, CUL1, SYF2, ZNF830, NOC3L, NOP2,
TOP2A, PIK3C3, SEC13, CDCA5, AHCTF1, RPL32, WNK1, NOP56, HNRNPM, LSM6, RRN3, GINS3, ITGAV, HSPE1-MOB4, DDX54, YPEL5, OTOP1, CTNNBL1, PSMD2, SCAP, SNRNP35, GTF2E1, BRIX1, RAD9A, RPL5,
RMP64, SNRPD3, TAF10, BORA, CCNK, MED9, FIP1L1, TRNT1, CENPA, U2SURP, HEATR1, DHX33, CDC6, CIAPIN1, EIF3F, CDK4, ELP6, RPL26, EP400, FNTB, ELP1, JAZF1, DDX55, ZBTB11, DNM1L,
EEF1A1, SMC4, URB1, SNRNP70, NVL, CMTR1, PTPN23, DSN1, LSM3, GBF1, RPS23, PI4KA, WDR12, ANAPC1, HNRNPU, SNF8, RPL13, HAUS8, CPSF3, EXOSC6, POLR2K, CLTC, DDX42, ABT1, SUPT16H,
SNAPC3, AFG2A, LETM1, SACM1L, NOP14, TAF7, POLR2F, TMED7, EEF2KMT, DNAJC11, PLK4, RNMT, ATR, SNIP1, TSG101, HJURP, SOD1, SMNDC1, CDK11A, ALG1, EXOSC2, TANGO6, CTDP1, TBCA, UPF2,
HNF1B, POLD1, PFDN1, RHOA, CEP192, EIF4E, SART3, NELFA, NUP160, POLR2G, NAT10, DDX24, COPG1, SGO1, TBL3, PLRG1, COPS8, GTF3C1, PTAR1, RBBP5, POLR3E, POLA2, SMG6, CENATAC, DCTN6,
PSD4, RBMXL1, KANSL2, NAA50, RPS27, ECT2, PTK2, CINP, PRELID3B, PSMC1, CENPE, DDX23, UBE2I, KRABD5, TUBGCP4, PPP1R2, GOLGA6A, KIN, YARS2, HAUS4, ZC3H8, GTF3A, NOL6, GFER, CCT6A,
RIOK2, SMN2, DDOST, MRPS21, OR7D4, OSTC, RPS15, MED18, KDM2A, CWC27, MFAP1, MPHOSPH10, MCM4, MAU2, GET3, CEP131, WDR3, FARSA, POLR3F, SETD1A, PREB, MOG, BOP1, NOP10, SUGP1,
DCTN2, H2AZ1, HAUS3, EPRS1, PSMG3, YEATS4, RBM14, CCNB1, RBM42, SUPV3L1, EIF2B4, TBCD, UNC50, DDX39B, EPN3, MRPL21, COPZ1, DNAJA3, TLN1, WDR24, EXOSC8, WDR55, RPP40, LINC03124, CCNL1,
DDX18, ACTR6, COX17, EIF2AK4, ZNF492, PAF1, ACTR10, MED28, ZNF763, MVD, GMPPB, EEF1G, HSPD1, VPS28, THOC3, CHMP4B, TIMM44, PPP1R7, PLA2G10, SHQ1, LSM4, VMA12, WDHD1, TMED2, SEC61G,
NAE1, HAUS6, ESF1, NLE1, METTL3, RFC5, ZC3H18, PDAP1, AQP7, CIAO2B, NOTCH2NLA, ARMC6, NUP107, ATP6V1D, FGF10, BANP, KAT5, ACTR1B, PSMB1, CSTF3, HMGCR, GNL2, TAF1B, RRS1, NPAT,
KLC2, NOL9, KANSL1, SIN3A, SF3B6, TAMM41, PSMD12, PPP4C, AKIRIN2, TRIP13, RPTOR, TP53RK, H2BC13, CMPK1, MED4, TUBG1, NMD3, TUBGCP3, INTS7, TONSL, PSME1, CHD4, ARGLU1, H2AC20, OR1J1,
KRTAP5-7, POLR3C, RPL15, URI1, CHCHD1, SRRM1, MRPL4, PSMD8, SLC7A6OS, EXOSC5, DPH3, TMA16, BDP1, CFD, RBM28, UBAP1, POP1, CFL1, GTF3C6, PRPF18, RBM48, NRF1, PCID2, UBR5, GOSR2,
PRRC2A, MAD2L1, THG1L, CHMP5, POLR3D, SRP19, NUCB1, VPS13D, EIF3H, ASNS, RUMY2, MNAT1, PSMC4, UQCRH, KRAS, HIRA, TUBB8, MRPL33, MYBBP1A, ST20, ZNF442, ARFRP1, UBR4, CHCHD4, DHX9,
SPCS2, MED20, RPL7L1, URM1, ASXL1, NOC4L, USPL1, METTL14, TUBGCP5, EBNA1BP2, TUBA1C, NCKAP1, EEF1B2, GTF2H1, C9orf78, VPS41, TSC2, UBA3, PDE4DIP, TIPIN, SKP2, TFIP11, CUL3, ALDOA, IPO13,
ZFP69B, FAF2, OR7A10, ORC1, RPL6, CDC73, LCE1C, ACTR1A, DDX27, ZNF14, ZFP90, ELP3, SEC16A, PES1, AHCY, WTAP, DHX16, CFDP1, ATP5MF, GAPDH, NOB1, NSA2, ACTR8, CDK2, NHP2,
PPAN, CCDC86, CENPC, NOL7, PAK1IP1, MCM3AP, DOHH, PPARGC1B, IFITM3, GTF2F2, SRSF11, FAM32A, PPA1, PNN, PPIL2, NDUFAB1, LENG8, SKA3, XPO5, CENPT, SKP1, DNAJC8, NUP153, NUBP1, NUP155,
TRAPPC13, FAM86B1, CNOT1, LARS1, PTPA, TOP3A, CHORDC1, GTF3C2, ZNF254, GTF2E2, NBAS, ZNF253, RBAK-RBAKDN, STX18, ANAPC5, BCLAF1, UTP23, CNN2, H2BC6, TBC1D3B, ZNF574, USP8, POLR2H, ISCA2, POLR1F,
GGTLC2, CCT5, LSG1, LSM11, FMC1-LUC7L2, ATP6V1C1, ZFC3H1, KTI12, NBPF11, OR11H1, CHMP3, MAD2L1BP, UROD, OR5K2, RPL34, TTK, YTHDC1, DDX20, MIS12, SNAP23, RBBP4, MRTO4, LTV1, ARPC4, SDAD1,
BUD13, SPATA31A6, ANKRD36, ANAPC13, ABCG1, INTS6, HMGN2, NUDC, IARS2, RPL36AL, GPR17, SUCO, GTF3C5, ADSL, NUP62, TIMM29, SNRNP40, STRN, ELAC2, H2BC4, CENPP, ALYREF, PPP6C, PIK3CA, RCL1,
NUP88, RPL17-C18orf32, MRPL12, DCTN3, PSMB7, RHOQ, VPS18, LIMS1, SRRT, ZSCAN20, HNRNPL, PGD, DPPA5, NUBP2, EIF4B, COG2, EIF2S2, HYPK, MSTO1, NFYB, PTPMT1, RPS7, LRRC37A3, MRPL27, PRKRA,
ATP6V1H, SETD2, MOCS3, YAE1, RANBP2, AARS2, EIF2B1, PYROXD1, EIF5A, PHAX, RPAP2, LSM5, PPIH, CPAMD8, CBX1, ALG1L1P, RTF2, GLE1, SLBP, CSTF1, YBX1, STIL, ARPC3, MRPL49, MRPL43,
DDX19A, TAF2, RPP14, SEC63, BCS1L, EXOSC7, COX7C, IPO7, SEM1, NAA25, TARDBP, MSRB1, MRPS5, SAP130, CENPH, PNPT1, NFKBIE, SAMD4B, NOP53, MLST8, SDHD, EXOC1, OR4F4, MRPS9, MRPL57,
MRPS23, MAD2L2, EXOSC9, PPIE, CEBPZ, PDCD5, SDHC, NUP35, TMED8, MARS2, GTF3C3, WDR46, MEPCE, GLUL, RBM19, TIMM23, ANKRD20A2P, TTI1, KRTAP4-2, PPP1R15B, UBXN4, ASF1B, RNF40, TPT1, ZCCHC9,
MAX, GMPS, ZNF676, AAMP, RIOK1, SARS2, NOLC1, CHMP7, HMGA1, CEBPE, TARS2, GJA3, NFYA, TSEN54, PGAM1, POU5F1B, LAMTOR3, NAA20, ELMO2, RAC1, NUP98, NOP9, CDC40, SLC35B1, NCAPD2,
RPL30, PAX8, CEP135, PISD, UXS1, ACTR3, SLC7A8, NKAPD1, DENR, RGP1, UTP18, ERCC2, DICER1, TRMT5, CDC42, CTR9, TBCE, ARRB1, STRIP1, UQCRC2, CLSPN, DDN, RBBP8, NDC1, DPF2,
POLD2, PTCD3, NDOR1, ZNF382, KLHL11, KEAP1, ZBTB35, MIOS, ZNF217, ARGFX, RARS1, AGAP6, STIMATE-MUSTN1, CCT8, EXOSC10, PPP1CB, VMP1, NBPF3, TBP, LCMT1, RPAP3, SPDL1, SRP68, PRKRIP1, VPS37C,
FEN1, GPR45, CYCS, NOL8, ICE1, NBEAL1, ATP5F1D, RAD51, TPR, CYP2A13, GTF3C4, RNF20, CCDC174, DTD2, RAD17, WDR83OS, GAR1, PLEKHG3, MED29, WDR26, MRPS18B, CUL7, TUBGCP6, EXOC3, OR1D2,
COG4, TOPBP1, NCAPH, LTB4R2, LIN54, ARMC5, NUP214, LIAS, NOL11, COPS2, PDCD2, PPIL1, DHPS, INTS8, RTF1, PTBP1, RFC1, TTC1, ETFB, NSL1, TIMCC, MCRS1, CDC26, CYP4F11, GRB2,
UQCRFS1, SDHB, MED7, TRIM49C, PPIA, PHF12, GTF2H4, TOMM20, SLC25A3, DDX51, GAK, NDUFS5, NOC2L, ATP5F1B, MRPL16, NPIPA1, SOD2, CCT7, PPP2CA, ZNG1E, UBE2H, MYADM, DDX11, RTTN, OR7A17,
HAX1, RBM23, BARD1, INTS2, VPS29, H2BC18, NDE1, CHMP1A, SLC35B2, MRPL10, MRPL53, HS6ST1, COX5A, C19orf38, LIN9, PI4KB, RTN3, DCTN4, ATP5MG, ANLN, CRLS1, POP7, H2AC12, EIF2B5, AK6,
ZNF687, MRPL2, GNL3, UBE2S, QRSL1, TPP2, C1QTNF4, ABHD17A, EMC3, CDCA3, ASB4, CLPB, PARD6B, CWF19L2, OR4S1, FNTA, H2AC4, USP37, TSEN2, UBA52, TUBA3D, NUDT4, ERBB2, AP1G2, EXOSC3,
TOP1, RNF14, MRPL14, MRPL54, CRIPTO, SRRM2, LRPPRC, PCNX3, MRPL34, RNF4, ATP5ME, ANAPC10, DPY19L2, SLC25A10, H2AC18, GTF2H2C, OR2T3, GET1, METTL17, RAB7A, BICDL2, KBTBD4, MYBL2, NUMA1, WDR25,
PRORP, USP10, OR10Z1, SDHAF2, NUP54, HOXC10, WBP1L, CORO7-PAM16, RAD51D, TERF2, EMC7, PDCD6, TEDC1, VPS52, GOLGA8K, TMSB10, GTF2F1, COX15, DIDO1, MTRNR2L8, RPS5, ZNF407, SGCE, CDRT15P3, ZNG1C,
SRSF10, SYT1, TGS1, MRPL18, COG7, TSFM, TPM4, MRPS12, RPS21, WSCD2, RRP15, FAM133B, RPL41, CHCHD5, EIF4G1, PPP2R3C, FDPS, KIAA1143, COG8, TM7SF2, TMEM177, MED19, RABL2A, GSTT2B, MANF,
LIPT1, XRCC5, USP7, CHTF8, CAMLG, KCNA10, UBE2N, SMARCE1, BIN1, NBPF15, EFL1, ZNF317, GALP, MICALL1, OR4E2, VPS54, PFDN5, SRP9, GATAD2A, COX5B, H3-3A, ERCC3, COA7, CCNT1, OR2A1,
KXD1, RBX1, RPE, MKRN1, HARS2, EXOC5, H2AC13, DLG1, NAF1, PDCD6IP, SLC1A5, MBTPS1, NOL12, USP39, IFT57, TERF1, SFSWAP, VPS33A, PKM, FCGR1BP, LAMTOR4, PPM1E, GRWD1, OR2M3, FDXR,
SSBP4, DEK, EXOC7, CPSF6, KCMF1, EIF5B, CYC1, KMT2D, STAT5A, ZNF284, MAP3K11, INPP4A, ATL2, PRODH2, PPP1CA, DMKN, USP19, RPSA, TACC3, ZFR, IPO9, CDIPT, ZNF506, ATF7IP, DDX39A,
ISG20L2, KHDC4, TAF6L, CENPU, DNAJA1, NUCLEOLIN, MAEA, IGSF5, GEMIN6, LSP1, RAD52, ZCRB1, ATP6V0D1, ATP5F1E, ANKS6, COG6, SPDYE1, LURAP1L, RPRD1B, RNF115, SARNP, COQ4, COASY, RHPN1, PARD3,
CADM4, ITGA4, IPO11, RINT1, ZFP1, TMEM132A, NAA40, FPGT-TNNI3K, CLPS, EIF4A1, TGFB1I1, RBM33, KRT10, LST1, EGLN2, OR2T5, GNB1L, SLC25A26, KCNC3, ERVW-1, WDTC1, ABCB10, NSMCE3, EMC4, TUSC2,
JTB, CAPS, RTCB, TUBA1A, TIMM9, SLC25A42, MRPS10, TICAM2, ACSL3, DIS3, BTF3L4, IHO1, ZMYND8, MKNK1, MED21, URB2, TSSK6, CCDC59, OAT, DIMT1, INS, WDR59, MTPAP, H2BC14, BCAR1,
H2BC15, PNKP, ITGB5, CEACAM6, SRPRA, COG5, MRPL39, ANAPC15, EPC2, RCC1L, NPEPPS, COX6C, POTEJ, HGS
